Organism: Homo sapiens
Source: Harmonizome dataset CM4AI KOLF21J CRISPRi Gene Perturbation Atlas
Set type: gene perturbation
Association: gene-gene perturbation associations by differential expression of gene A following perturbation of gene B
Measurement: gene expression by RNA-seq

Increased expression (321):
ALS2CL, PCDHA3, CSPG4, CELA2B, LMNTD1, YOD1, LHX8, TFF3, MST1R, HSD17B8, KLK1, PRR35, ARSD, DRD4, MPPED1, TPH1, LRRC61, SPDYE12, CCDC159, PRG4, IGFBP7, FBXO39, FETUB, H2BC26, LINC02560,
CHD5, SMIM36, ZNF287, CD1D, LRRC56, STKLD1, RAP2B, ARHGAP30, SLC6A19, LMO1, PKD1L1, CYP2A13, ENTHD1, PRMT7, A4GALT, SLC26A3, NPAP1, CRB2, CRB1, CD160, HCRTR1, AMN1, SOX17, LRRC53, MED17,
MAGED4, SHE, LONRF2, CRYGB, TMC8, KISS1R, SPHK1, HMX1, RPH3A, RTP1, CFAP54, CNDP1, BTBD16, PRSS22, C16orf86, CRIP1, PHKG1, SFXN3, GPR22, ITIH4, ARL17B, ADGB, CXCL2, ABCG5, PRODH,
SH3RF2, TNS4, LCN10, KCNIP3, GPD1L, ADH1A, SPMIP3, MCHR2, CLDN18, ALX4, ALX1, ZNF223, RD3, PKD2L1, SLC1A3, NEURL3, IGSF22, IMPG2, MAGIX, LEKR1, TNFRSF11B, OTOA, HAO2, C17orf113, NPIPB13,
C20orf204, RHEX, CLTRN, MINDY4B, GLYATL1B, CFAP91, TMEM121B, TAFA3, CFAP119, SMIM38, PIP4P2, CLEC6A, HNF1B, ABCB11, C1orf87, TFPT, TLE6, IFIT2, SVEP1, OR56B2, TMEM229B, NKX3-1, CGREF1, FPR3, FAM3D,
SPAG16, COL19A1, CCDC13, THPO, SCN10A, GPR83, DDTL, AP3B1, ADPRH, SPDYC, SPDYE17, FAM186A, TBX6, PDE1B, SYK, HAPLN2, CXCL16, LIX1, MAMSTR, NTSR2, EFCAB9, BTNL2, AQP5, HHLA2, S100Z,
CDHR4, RARB, SPATA3, DRD1, LMOD1, HCK, ISL1, PPP1R14D, MRPL14, PRDM4, NLRC5, EDN1, VAPA, PBXIP1, HSF5, TMEM150B, SMARCE1, CPZ, DCAF12L2, LRRC32, ALAS2, FNDC4, FBP1, CYP8B1, RAB40A,
ZNF703, DCDC2B, GTF2A1L, CNTD1, PLA2G2A, OPTC, CASQ1, CCNA1, SP140L, PPP1R27, LRRN4, MAP10, CCDC70, LPCAT1, OR52N4, UPK1B, SIDT1, CFP, NAT2, C1orf105, APEH, EGR1, FSHR, HK3, HLA-DOA,
MXRA5, CD200R1, ZGLP1, AMH, SCNN1D, VAV1, ATP10B, CFAP126, LOXHD1, SLC25A34, ART3, PADI6, GALNT9, KIF12, CACNG3, SGK2, BOD1L2, WFDC13, CD226, VTCN1, COMTD1, CRELD1, GPNMB, IFITM10, GALNT5,
KRT40, NDUFAF6, TRMT10C, GGN, SLC51B, CMPK2, EPX, C5AR2, DNAJC22, R3HDML, FES, NPR3, TULP4, FAM25G, PITX2, ABHD2, TMEM221, ABRA, XKR7, ERAL1, ESF1, ZCCHC7, PMS1, EXD3, NRSN2,
TBXAS1, PIM3, ARL15, UBE2I, GPR155, UQCRC2, VWA1, ORAI1, TCHP, SCAMP1, CENPW, ZRANB3, RUFY1, EML4, ARMC1, RNF19B, MAK16, CCNF, APRT, ISG15, CTNNB1, SLC7A1, TM9SF3, RRN3, RAB35,
GPX4, NELFB, CIRBP, GIPC2, SLK, MICALL1, PSPC1, ZNF75A, TIPRL, RTCA, HDLBP, BDNF, MBD3, PTK7, WWOX, SLC3A2, ST3GAL3, SRGAP2, TXN2, ZNF839, TMEM92, ATAD5, MLF2, HDAC4, CCL26,
PTPN12, KLRG1, SEPTIN10, MX2, RNF20, SH3GL2, SLC17A5, SRGAP1, UNC93B1, TRIB1, RDM1, ZRANB1, BCL7C, SLCO6A1, NXT2, CSTF1, MAFK, BTD, NT5C2, ZNF320, PPP4R1

Decreased expression (182):
FAHD2A, BSN, TTC3, CUL9, RPRM, TNS1, FAHD2B, BIRC6, COA1, STAU1, MT1E, QPCTL, GEM, TPGS1, ULK2, ZNF346, LMF2, HNRNPH3, POLL, CCDC80, EPHB2, MRFAP1L1, HBEGF, PIN4, KRI1,
NFATC1, H4C6, ARL5B, POLR2H, HFE, ATF7IP2, LENG8, METTL5, RPN1, DENND2B, SLC66A2, POMT1, SPOPL, YWHAB, RFK, CRADD, LOC102723564, DZANK1, IL13RA1, HAVCR2, LRP3, PDCD6, SCMH1, ABCE1, DCP1A,
TAS2R4, EXOC8, PDCD2, SLAIN1, TMEM143, TMEM161B, PDGFD, SLC30A6, TBC1D32, RAB1A, MPP2, INPP5F, ZNF442, JMJD4, FOXI3, PCDHA11, OCEL1, ADAM32, MIS18BP1, OSBPL7, INSYN1, TMEM114, C2, AVIL, ACTL6B,
ADAM11, ZSCAN16, MESP2, KIFC2, GPR146, CBLN1, ARHGAP9, MMAA, CALCA, FPGT, BBS5, IRF9, EARS2, CAPN11, TM6SF1, SPATA18, TMPRSS11E, PLEKHD1, SARAF, FGF20, TFEB, SULT1C4, C12orf42, OGDH, EZH2,
MARCHF10, GREM2, GABRE, MFSD6L, TNMD, SCN7A, MMP19, ANGPTL7, FOXO6, KCNH1, PATL2, SEPTIN5, ATP8B4, RGPD8, EFCAB8, TENT4B, DENND2D, CERS3, PNMA8B, ABTB3, CNOT8, HPCAL1, SOCS7, GPC2, TARBP2,
DOP1A, PDP2, KIF21A, NAA10, TPBG, ZNF225, TMEM215, TJP3, GALNT12, ACTRT3, EMX1, NKD2, CDH6, MYDGF, DYNLT2, RDH16, PPEF1, UBP1, WEE1, LIN7A, CLINT1, H2BC18, EFCAB7, TNIP2, TMEM237,
APELA, SART3, CLEC2D, ZNF713, ZNF384, TRMT2A, SLC16A14, OVCH1, STX19, SERPINF1, RASSF5, ZNF878, SRRM5, NPIPB2, RUMY1, SERF1B, BCL2L1, ZNF284, INHBE, WDR88, SYCP1, PPP2R5B, KLHDC10, PITPNC1, CYP39A1,
EFNA1, PITRM1, LARP7, TUSC3, SNX14, ADAMTS14, MLH3

Set: ICAM5
intercellular adhesion molecule 5, telencephalin. The protein encoded by this gene is a member of the intercellular adhesion molecule (ICAM) family. All ICAM proteins are type I transmembrane glycoproteins, contain 2-9 immunoglobulin-like C2-type domains, and bind to the leukocyte adhesion LFA-1 protein. This protein is expressed on the surface of telencephalic neurons and displays two types of adhesion activity, homophilic binding between neurons and heterophilic binding between neurons and leukocytes. It may be a critical component in neuron-microglial cell interactions in the course of normal development or as part of neurodegenerative diseases. [provided by RefSeq, Jul 2008] (NCBI Entrez Gene Database, 7087)
